# Cloxacillin (sodium)_NCI-H596

Organism: Homo sapiens
Source: Harmonizome dataset Tahoe Therapeutics Tahoe 100M Perturbation Atlas
Set type: drug perturbation
Association: gene-drug perturbation associations by differential expression of gene following drug perturbation
Measurement: gene expression by RNA-seq

Cloxacillin (sodium) perturbation in NCI-H596 cell line (Tahoe Therapeutics)

Increased expression (80):
- VMP1 (vacuole membrane protein 1)
- NCOA3 (nuclear receptor coactivator 3)
- IFIT3 (interferon induced protein with tetratricopeptide repeats 3)
- LUC7L3 (LUC7 like 3 pre-mRNA splicing factor)
- NAMPT (nicotinamide phosphoribosyltransferase)
- ATP1B3 (ATPase Na+/K+ transporting subunit beta 3)
- RPS6KA5 (ribosomal protein S6 kinase A5)
- ZNF292 (zinc finger protein 292)
- ARHGAP26 (Rho GTPase activating protein 26)
- ALCAM (activated leukocyte cell adhesion molecule)
- RPL19 (ribosomal protein L19)
- DST (dystonin)
- ANKRD11 (ankyrin repeat domain 11)
- KMT2C (lysine methyltransferase 2C)
- EHBP1 (EH domain binding protein 1)
- MYO1E (myosin IE)
- RASSF8 (Ras association domain family member 8)
- IGFBP3 (insulin like growth factor binding protein 3)
- LDHA (lactate dehydrogenase A)
- NDRG1 (N-myc downstream regulated 1)
- KANSL1 (KAT8 regulatory NSL complex subunit 1)
- LRPPRC (leucine rich pentatricopeptide repeat containing)
- JMJD1C (jumonji domain containing 1C)
- SPTBN1 (spectrin beta, non-erythrocytic 1)
- PLCB1 (phospholipase C beta 1)
- NR3C1 (nuclear receptor subfamily 3 group C member 1)
- NKD1 (NKD inhibitor of Wnt signaling pathway 1)
- FNDC3B (fibronectin type III domain containing 3B)
- IMMP2L (inner mitochondrial membrane peptidase subunit 2)
- ERO1A (endoplasmic reticulum oxidoreductase 1 alpha)
- LSAMP (limbic system associated membrane protein)
- PDE4D (phosphodiesterase 4D)
- DSCAM (DS cell adhesion molecule)
- ANKRD12 (ankyrin repeat domain 12)
- PLOD2 (procollagen-lysine,2-oxoglutarate 5-dioxygenase 2)
- MAP4K4 (mitogen-activated protein kinase kinase kinase kinase 4)
- LRRFIP1 (LRR binding FLII interacting protein 1)
- ITGB1 (integrin subunit beta 1)
- PRRC2C (proline rich coiled-coil 2C)
- HSP90AB1 (heat shock protein 90 alpha family class B member 1)
- ERRFI1 (ERBB receptor feedback inhibitor 1)
- EFNA5 (ephrin A5)
- ARID4B (AT-rich interaction domain 4B)
- DCBLD2 (discoidin, CUB and LCCL domain containing 2)
- TRIO (trio Rho guanine nucleotide exchange factor)
- NCOR1 (nuclear receptor corepressor 1)
- IGF2BP2 (insulin like growth factor 2 mRNA binding protein 2)
- MYOF (myoferlin)
- DSPP (dentin sialophosphoprotein)
- LMO7 (LIM domain 7)
- NF1 (neurofibromin 1)
- AP3B1 (adaptor related protein complex 3 subunit beta 1)
- FMNL2 (formin like 2)
- PCCA (propionyl-CoA carboxylase subunit alpha)
- PTMA (prothymosin alpha)
- HSP90AA1 (heat shock protein 90 alpha family class A member 1)
- MED13 (mediator complex subunit 13)
- RAP1B (RAP1B, member of RAS oncogene family)
- NAV2 (neuron navigator 2)
- ESYT2 (extended synaptotagmin 2)
- GOLGA4 (golgin A4)
- KTN1 (kinectin 1)
- SERPINE1 (serpin family E member 1)
- HSP90B1 (heat shock protein 90 beta family member 1)
- NAP1L1 (nucleosome assembly protein 1 like 1)
- GOLGB1 (golgin B1)
- FLNB (filamin B)
- THSD4 (thrombospondin type 1 domain containing 4)
- WSB1 (WD repeat and SOCS box containing 1)
- MED13L (mediator complex subunit 13L)
- PITPNC1 (phosphatidylinositol transfer protein cytoplasmic 1)
- DLG1 (discs large MAGUK scaffold protein 1)
- ZBTB20 (zinc finger and BTB domain containing 20)
- EGFR (epidermal growth factor receptor)
- RIGI (RNA sensor RIG-I)
- UBR5 (ubiquitin protein ligase E3 component n-recognin 5)
- KMT2E (lysine methyltransferase 2E (inactive))
- CD44 (CD44 molecule (IN blood group))
- CDH13 (cadherin 13)
- ATXN1 (ataxin 1)

Decreased expression (77):
- AKAP12 (A-kinase anchoring protein 12)
- TPT1 (tumor protein, translationally-controlled 1)
- GBE1 (1,4-alpha-glucan branching enzyme 1)
- PABPC1 (poly(A) binding protein cytoplasmic 1)
- NALF1 (NALCN channel auxiliary factor 1)
- RAB10 (RAB10, member RAS oncogene family)
- GNPDA1 (glucosamine-6-phosphate deaminase 1)
- PDE3A (phosphodiesterase 3A)
- AGAP1 (ArfGAP with GTPase domain, ankyrin repeat and PH domain 1)
- MMAB (metabolism of cobalamin associated B)
- ASPH (aspartate beta-hydroxylase)
- TMSB10 (thymosin beta 10)
- EXT1 (exostosin glycosyltransferase 1)
- NFAT5 (nuclear factor of activated T cells 5)
- LAMB3 (laminin subunit beta 3)
- VIM (vimentin)
- RPS6 (ribosomal protein S6)
- FTL (ferritin light chain)
- FN1 (fibronectin 1)
- SMYD3 (SET and MYND domain containing 3)
- P4HB (prolyl 4-hydroxylase subunit beta)
- CD55 (CD55 molecule (Cromer blood group))
- RBPJ (recombination signal binding protein for immunoglobulin kappa J region)
- PDLIM5 (PDZ and LIM domain 5)
- HSPA5 (heat shock protein family A (Hsp70) member 5)
- ROBO2 (roundabout guidance receptor 2)
- SCD (stearoyl-CoA desaturase)
- IGF2 (insulin like growth factor 2)
- UBE2E2 (ubiquitin conjugating enzyme E2 E2)
- COL6A1 (collagen type VI alpha 1 chain)
- COL6A3 (collagen type VI alpha 3 chain)
- RACK1 (receptor for activated C kinase 1)
- DPP10 (dipeptidyl peptidase like 10)
- INHBA (inhibin subunit beta A)
- TENM3 (teneurin transmembrane protein 3)
- NFIA (nuclear factor I A)
- RPL35A (ribosomal protein L35a)
- LIMS1 (LIM zinc finger domain containing 1)
- MT2A (metallothionein 2A)
- PSD3 (pleckstrin and Sec7 domain containing 3)
- FAT1 (FAT atypical cadherin 1)
- RABGEF1 (RAB guanine nucleotide exchange factor 1)
- MYH9 (myosin heavy chain 9)
- SAMD4A (sterile alpha motif domain containing 4A)
- LPP (LIM domain containing preferred translocation partner in lipoma)
- TXNRD1 (thioredoxin reductase 1)
- CLIP1 (CAP-Gly domain containing linker protein 1)
- GAPDH (glyceraldehyde-3-phosphate dehydrogenase)
- PRKCA (protein kinase C alpha)
- AKAP9 (A-kinase anchoring protein 9)
- NRXN3 (neurexin 3)
- EIF5B (eukaryotic translation initiation factor 5B)
- FAM13A (family with sequence similarity 13 member A)
- RAB6A (RAB6A, member RAS oncogene family)
- ITGA2 (integrin subunit alpha 2)
- USP34 (ubiquitin specific peptidase 34)
- RPL31 (ribosomal protein L31)
- P4HA1 (prolyl 4-hydroxylase subunit alpha 1)
- DOCK5 (dedicator of cytokinesis 5)
- MACF1 (microtubule actin crosslinking factor 1)
- KCNQ5 (potassium voltage-gated channel subfamily Q member 5)
- AKAP13 (A-kinase anchoring protein 13)
- MAML3 (mastermind like transcriptional coactivator 3)
- ADAMTS6 (ADAM metallopeptidase with thrombospondin type 1 motif 6)
- CUX1 (cut like homeobox 1)
- WDFY3 (WD repeat and FYVE domain containing 3)
- SBF2 (SET binding factor 2)
- REV3L (REV3 like, DNA directed polymerase zeta catalytic subunit)
- PARD3 (par-3 family cell polarity regulator)
- CADM2 (cell adhesion molecule 2)
- GPC6 (glypican 6)
- DOCK4 (dedicator of cytokinesis 4)
- ANXA2 (annexin A2)
- GPHN (gephyrin)
- RORA (RAR related orphan receptor A)
- PGK1 (phosphoglycerate kinase 1)
- PTK2 (protein tyrosine kinase 2)
